Organism: Homo sapiens
Source: Enrichr library LINCS L1000 Chem Pert
Set type: genes differentially expressed after treatment with a drug or compound
Resource: https://clue.io/

Up-regulated or higher (61):
ACOT13 ANKRD27 APAF1 APEH APPBP2 ARHGDIB ARHGEF40 ARMC8 ARSD ASB1 ATP5MJ BOP1 BTN3A1 CASP10 CD47 CD6 CD84 CDC16 CDH18 CDKL5 CEP104 CEP135 CHIC2 CIC CLDN9
COL4A6 COL5A1 CYP2D6 DAXX DEGS1 EGFR ELMO1 FERMT2 FUBP1 GPATCH3 GPR25 GPR65 GTF2A1 GUCA2B H2AC8 HNRNPC HROB IL16 IPO9 ITGB5 KIFBP LAGE3 LYRM1 MBNL1 MTA1
OTOF OXCT1 PIGH PSME2 RPN1 STAT5B TFDP1 TIMM17B WASF3 ZC2HC1C ZNF586

Down-regulated or lower (26):
- G6PC2 (glucose-6-phosphatase catalytic subunit 2)
- APOOL (apolipoprotein O like)
- P2RY2 (purinergic receptor P2Y2)
- TMEM106C (transmembrane protein 106C)
- CPOX (coproporphyrinogen oxidase)
- NPAS1 (neuronal PAS domain protein 1)
- C6orf62 (chromosome 6 open reading frame 62)
- CPNE6 (copine 6)
- ARHGDIA (Rho GDP dissociation inhibitor alpha)
- DPT (dermatopontin)
- SMNDC1 (survival motor neuron domain containing 1)
- BHMT2 (betaine--homocysteine S-methyltransferase 2)
- AAK1 (AP2 associated kinase 1)
- ZNF148 (zinc finger protein 148)
- DCAF6 (DDB1 and CUL4 associated factor 6)
- HBS1L (HBS1 like translational GTPase)
- TAF1D (TATA-box binding protein associated factor, RNA polymerase I subunit D)
- HOXB8 (homeobox B8)
- SPAG7 (sperm associated antigen 7)
- PLP2 (proteolipid protein 2)
- ABCA1 (ATP binding cassette subfamily A member 1)
- HNF4A (hepatocyte nuclear factor 4 alpha)
- ARID5B (AT-rich interaction domain 5B)
- BRAP (BRCA1 associated protein)
- AIRIM (AFG2 interacting ribosome maturation factor)
- MTCL1 (microtubule crosslinking factor 1)

Gene set: CPC006 VCAP 24H-yk 4-279-10.0
